# trazodone-7452

Organism: Homo sapiens
Source: Harmonizome dataset CMAP Signatures of Differentially Expressed Genes for Small Molecules
Set type: small molecule perturbation
Association: gene-small molecule associations by differential expression of gene following small molecule perturbation
Measurement: gene expression by microarray

Increased expression (100):
- A1CF (APOBEC1 complementation factor)
- AK2 (adenylate kinase 2)
- ALDH4A1 (aldehyde dehydrogenase 4 family member A1)
- APOE (apolipoprotein E)
- ATN1 (atrophin 1)
- BFSP1 (beaded filament structural protein 1)
- C10orf95 (chromosome 10 open reading frame 95)
- C5AR2 (complement C5a receptor 2)
- CCDC134 (coiled-coil domain containing 134)
- CCDC93 (CCC complex scaffolding subunit CCDC93)
- CD3E (CD3 epsilon subunit of T-cell receptor complex)
- CD80 (CD80 molecule)
- CDC14A (cell division cycle 14A)
- CDC42EP2 (CDC42 effector protein 2)
- CDK13 (cyclin dependent kinase 13)
- CLTA (clathrin light chain A)
- CYP2B7P (cytochrome P450 family 2 subfamily B member 7, pseudogene)
- DENND2B (DENN domain containing 2B)
- DIAPH2-AS1 (DIAPH2 antisense RNA 1)
- DLK2 (delta like non-canonical Notch ligand 2)
- DNAI4 (dynein axonemal intermediate chain 4)
- DOK2 (docking protein 2)
- ELL2 (elongation factor for RNA polymerase II 2)
- EPHB2 (EPH receptor B2)
- FAABTP (fatty acid amide binding transmembrane protein)
- FGL2 (fibrinogen like 2)
- FLJ11292
- GM2A (ganglioside GM2 activator)
- GPATCH4 (G-patch domain containing 4 (gene/pseudogene))
- GPC1 (glypican 1)
- GSDMB (gasdermin B)
- HAO2 (hydroxyacid oxidase 2)
- HDLBP (high density lipoprotein binding protein)
- IFT27 (intraflagellar transport 27)
- IRF4 (interferon regulatory factor 4)
- IRS2 (insulin receptor substrate 2)
- JAK3 (Janus kinase 3)
- JAM3 (junctional adhesion molecule 3)
- KAT6A (lysine acetyltransferase 6A)
- KDM6A (lysine demethylase 6A)
- KDM8 (lysine demethylase 8 (putative))
- KIAA0930 (KIAA0930)
- KIF1A (kinesin family member 1A)
- KLHL20 (kelch like family member 20)
- LAX1 (lymphocyte transmembrane adaptor 1)
- LENEP (lens epithelial protein)
- LIG3 (DNA ligase 3)
- MAP2 (microtubule associated protein 2)
- MAPK11 (mitogen-activated protein kinase 11)
- MAPK8IP3 (mitogen-activated protein kinase 8 interacting protein 3)
- MED14 (mediator complex subunit 14)
- MGAT3 (beta-1,4-mannosyl-glycoprotein 4-beta-N-acetylglucosaminyltransferase)
- MICAL3 (microtubule associated monooxygenase, calponin and LIM domain containing 3)
- MMP11 (matrix metallopeptidase 11)
- MPP2 (MAGUK p55 scaffold protein 2)
- MPP3 (MAGUK p55 scaffold protein 3)
- MVP (major vault protein)
- MYL4 (myosin light chain 4)
- NCAPH2 (non-SMC condensin II complex subunit H2)
- NCLN (nicalin)
- NR6A1 (nuclear receptor subfamily 6 group A member 1)
- NRF1 (nuclear respiratory factor 1)
- OGFOD2 (2-oxoglutarate and iron dependent oxygenase domain containing 2)
- PAQR6 (progestin and adipoQ receptor family member 6)
- PHC1 (polyhomeotic homolog 1)
- PILRA (paired immunoglobin like type 2 receptor alpha)
- PLA2G6 (phospholipase A2 group VI)
- PLAC4 (placenta associated 4)
- PLCB3 (phospholipase C beta 3)
- PRKAR2A (protein kinase cAMP-dependent type II regulatory subunit alpha)
- PRPH (peripherin)
- RARA (retinoic acid receptor alpha)
- RCAN3 (regulator of calcineurin 3)
- RERE (arginine-glutamic acid dipeptide repeats)
- RGS12 (regulator of G protein signaling 12)
- RPL7 (ribosomal protein L7)
- RRP12 (ribosomal RNA processing 12 homolog)
- RTEL1 (regulator of telomere elongation helicase 1)
- SAA4 (serum amyloid A4, constitutive)
- SCAPER (S-phase cyclin A associated protein in the ER)
- SEMA6A (semaphorin 6A)
- SFI1 (SFI1 centrin binding protein)
- SGK2 (serum/glucocorticoid regulated kinase 2)
- SLC26A1 (solute carrier family 26 member 1)
- SLC49A3 (solute carrier family 49 member 3)
- SMAD4 (SMAD family member 4)
- SOX10 (SRY-box transcription factor 10)
- SP100 (SP100 nuclear body protein)
- SPTAN1 (spectrin alpha, non-erythrocytic 1)
- STAB2 (stabilin 2)
- STXBP6 (syntaxin binding protein 6)
- TAT (tyrosine aminotransferase)
- TCN1 (transcobalamin 1)
- TLE4 (TLE family member 4, transcriptional corepressor)
- TMOD1 (tropomodulin 1)
- TNS2 (tensin 2)
- TRAK1 (trafficking kinesin protein 1)
- TRH (thyrotropin releasing hormone)
- USP34 (ubiquitin specific peptidase 34)
- WSCD1 (WSC domain sialate O sulfotransferase 1)

Decreased expression (100):
ABCB7 ACTR8 ALAD AMOTL2 ARB2A ASL ASPSCR1 ATAD3A ATG2B BBC3 BPGM BPHL CASP3 CCDC25 CENPT CEP72 COPS7B CRYZL1 DAPP1 DENND1A DNAJB14 DSE DYNC2H1 EPHA2 FAAP24
FAM111A FCHSD2 FIP1L1 FSD1 GABPA GLB1L2 GPRC5C GSTT1 GTPBP2 H2AC11 HAUS6 HSD17B1 IFT81 IKZF5 ILKAP JMJD1C KLF11 LHPP LIG4 LRRC20 LY6G5C MANBA MAP3K2 MAPKBP1 METTL8
MGC12488 MMP15 MT1HL1 MTMR11 NDST2 NDUFAF7 NHEJ1 NHLRC2 NLK NPL NR1H3 P2RY2 PACSIN3 PANK4 PLD3 PLEKHO1 PRODH PRRG1 PTBP2 RAB11FIP5 RAB33B RASA2 RPL13P5 SARS2 SDF2
SEC61A2 SLC27A6 SLC31A2 SMG1 SNRPC SPSB1 STARD13 TEDC2 TMA16 TPCN1 TRAF2 TRIM45 TRMT2A TTC17 TUBA3C TWF2 USB1 VASP VPS39 WFS1 WWC2 ZFYVE16 ZKSCAN3 ZNF14 ZNF23
